# MYC KD HUMAN GSE5823 CREEDSID GENE 2206 UP

Organism: Homo sapiens
Source: ChEA3 benchmark signatures
Content: genes that go up after a single transcription factor is knocked out, knocked down or overexpressed (GEO study)

Genes (167):
ACTN3, ADSL, AIF1, AKAP7, ALDH1A1, ALKBH6, ANP32CP, APOA4, ATOX1, ATRIP, AURKAIP1, BLOC1S3, BNIP1, CALCB, CCL22, CCPG1, CD84, CDK12, CHCHD1, CHD2, CLEC14A, CNR2, COL12A1, COX16, CPNE1,
CPNE9, CXCL9, CXCR3, CYP20A1, DCP1B, DDX4, DLX1, DNAH7, DOK4, DUSP21, EGFL6, EPHB3, EXO5, FAM167B, FAM217B, FCAMR, FGFRL1, FYN, GDAP1, GOLGA8H, GREM1, GRIN2D, GTF2IRD1, GUCA1A, H2AC6,
H3C8, HAUS2, HNRNPA1P10, HOXA1, INAFM2, INSC, KCNJ11, KCNJ14, KDM8, KIAA1586, KIF19, KLF9, LAP3, LCN10, LDHAL6B, LEMD2, LENG9, LINC00161, LRRC42, LTO1, LY6G6E, MAGI3, MARCHF2, MBOAT1, MCOLN3,
MCTS1, METTL18, MGARP, MGST1, MYOD1, NAP1L5, NCKAP5, NCOA1, NOP14, NPIPB5, NR2F6, NRG3, NXNL2, OAF, OCM2, OSM, PARP8, PCP2, PDILT, PDLIM2, PDSS1, PDZD4, PHOX2A, POM121L9P, POMT1,
PP2D1, PREX2, PRKCA, PTS, RAB11FIP4, RASGEF1A, RGS22, RNFT1, ROPN1L, RPA4, RPAP2, RPL15, RPS10, RRAGD, SALL1, SCUBE2, SDC1, SEMA5B, SEMA6D, SERPINA12, SLC12A1, SLC16A4, SLC30A3, SLC44A5, SLC50A1,
SLC6A18, SLC71A2, SNAPIN, SOX5P1, SPAG6, SPNS1, SPO11, ST3GAL2, ST8SIA1, STAM-DT, SURF1, SYT16, TAAR8, TAPT1-AS1, TCF25, TIGD6, TMEM106B, TMEM216, TMEM51-AS1, TMEM61, TRIM17, TRIM8, TSTD1, TTC5, TUBA8,
UBE2DNL, UCN, UGT8, UROC1, VILL, WBP1, WFDC5, WFDC9, XRCC1, ZBTB20-AS1, ZDHHC14, ZFP14, ZNF417, ZNF556, ZNF585A, ZNF721, ZNF804B
